Silenced gene: CNN2
Species: Homo sapiens
Database: CM4AI KOLF21J CRISPRi Gene Perturbation Atlas, Harmonizome

Up-regulated genes (251):
ABCA4, ABHD15, ACE2, ACVRL1, ADCY4, ADGRG1, ALG1, ANGPTL8, ANXA11, AQP9, ARID5B, ARRDC5, ASB15, ATP1A4, BCL2A1, BLK, BLVRB, BORA, BPGM, BRDT, C22orf31, C22orf39, C6orf58, C9orf50, CABCOCO1,
CACNB2, CARNS1, CATSPERH, CCR1, CD160, CD226, CD28, CD5, CDC42SE1, CDK4, CELA3B, CEMP1, CER1, CFAP276, CFAP299, CFAP52, CFAP97D2, CHEK1, CHIT1, CHRDL2, CIB3, CIBAR2, CLCNKA, CLEC18B, CPLX4,
CREBL2, CRY2, CSTL1, CT55, CYBC1, CYP21A2, CYP4A22, DBNDD2, DDX53, DEFB136, DLK2, DMTN, DNAJC22, DPH7, DQX1, DUOXA1, DYNC1I2, DYNLRB2, EDN3, EFCAB6, EGR3, ELAVL4, EMC7, EMCN, ENC1,
ERG, ERVV-2, ESCO2, ETNK2, EVPL, FAIM2, FAM167A, FAM3D, FBXW2, FOXM1, FREY1, FRMD4A, FUT3, FYB1, GBP6, GIMAP4, GJB3, GPBAR1, GPD1, GPR52, GPRASP2, GRB7, GRIN3A, GTSF1, H2AZ1,
H2BC21, H2BK1, H3C14, HAVCR1, HBA2, HDAC7, HEATR4, HELZ, HES7, HGD, HMGCR, ICAM2, IFNGR2, ISLR2, ITGAL, ITK, KCTD4, KLHL10, KLK12, KLK5, KNG1, LALBA, LAMA5, LOC114841035, LRIT3,
LRRC10B, LRRN3, LTB, LY6H, MAGEB1, MBD2, MCEE, MCF2L2, MISP, MKNK2, MOBP, MOGAT3, MPHOSPH6, MPO, MRGPRE, MRPL33, MSANTD1, MT4, MTNR1B, MUC5B, MYEOV, MYOZ2, NAT14, NOS1AP, NPIPA7,
NPIPB15, NRGN, NRXN1, NXF3, NXPE3, NYAP2, ODF1, ONECUT3, OR2AJ1, OR2J2, OR4N2, OTP, OVOL3, P2RX3, PCBP3, PCDHGB5, PDC, PDE6A, PDF, PENK, PIK3C2A, PKD2L1, PLA2G5, PLAAT4, PLD6,
PMCH, POLR1F, PRIM1, PRR20G, PRRT1, PTCRA, PTP4A1, PTPN20, RAC2, RDH11, RHOXF2, RIBC2, RNF112, RPL23, RS1, SCN3B, SCPPPQ1, SEC11A, SEC31B, SEPTIN14, SERPINB8, SI, SIGLEC1, SIGLEC16, SLC17A3,
SLC25A34, SLC26A1, SLC27A6, SLC32A1, SLC39A12, SLURP2, SMAD2, SMIM17, SNAI3, SNTG1, SNX33, SP140L, SPDYC, SPMIP9, ST6GALNAC2, STRA8, SUCO, SVOP, TACR2, TAF7L, TEPSIN, TEX30, TEX48, TMEM191B, TMEM52B,
TMEM60, TNFRSF17, TNFRSF19, TNR, TRANK1, TRPC5OS, TSLIG2, TSNARE1, TTC36, TUBA4B, UBE2M, UCP3, UGT1A7, UPK3A, VCAN, VSIR, VSX1, VTN, WDFY4, WNT2, WNT7B, ZDHHC5, ZMYND10, ZNF264, ZNF541,
ZNF841
